# LJP006 HCC515 24H-BMS-387032-0.37

Organism: Homo sapiens
Source: Enrichr library LINCS L1000 Chem Pert
Set type: genes differentially expressed after treatment with a drug or compound
Resource: https://clue.io/

Up-regulated or higher (139):
ABI1, ACKR1, ACKR3, ADIRF, AIF1, AMD1, ANK2, AOC1, APLP2, AQP1, ARPP19, ATG12, ATP13A3, BAG3, BAG4, BCAT1, BCL6, CCL18, CCL20, CD52, CD86, CD9, CD93, CDH1, COXFA4L2,
CST3, CSTA, CTSB, CXCL14, CXCL8, CYB5A, CYLD, DCLK1, EGR1, ELF1, EMP1, ENPP2, ETS1, FABP5, FABP7, FAM107A, FASTKD5, FOLR1, FOSL1, FOXJ3, FRS2, GCLC, GLIPR1, GLUL, GNA13,
GPR183, GPX3, H2BC21, HIRA, HMGCS1, HMOX1, HS3ST1, HSPA6, HSPB8, ICAM1, IFI27, IFNGR1, IGFBP5, JAG1, KLF10, LAMP1, LGALS2, MAFB, MAFF, MAOA, MCTP1, MIR22HG, MMP1, MSMB, MT1E,
MT1F, NDP, NDRG1, NPC1, NRIP1, NTRK2, OAT, PDIA3, PECAM1, PER2, PJA2, PLEKHB2, PLEKHF2, PLTP, PRKAG2, PRNP, PRR7, PSAP, PTX3, RAE1, RBM48, RGCC, RIOK3, RIPK2, RNF138,
RNMT, RPIA, RSL1D1, RYBP, S100A2, S100P, SAT1, SDC4, SELE, SELENOP, SERPINB2, SFN, SH3YL1, SLC30A1, SLC4A4, SLC6A8, SLC7A11, SMIM7, SNN, SPARCL1, SPEN, STK17B, TACSTD2, TICAM1, TKT,
TMBIM1, TRIO, TSC22D3, TUBB2A, TXNIP, USP14, USP36, UTP14A, VDAC1, VEGFA, WAC, YWHAZ, ZC3H11A, ZNF267

Down-regulated or lower (122):
- HPGD (15-hydroxyprostaglandin dehydrogenase)
- KIF20A (kinesin family member 20A)
- PLK1 (polo like kinase 1)
- GRAMD1B (GRAM domain containing 1B)
- NCAPG (non-SMC condensin I complex subunit G)
- GAS1 (growth arrest specific 1)
- TESC (tescalcin)
- MAPK13 (mitogen-activated protein kinase 13)
- SERPINE2 (serpin family E member 2)
- RFX5 (regulatory factor X5)
- PBX1 (PBX homeobox 1)
- ASF1B (anti-silencing function 1B histone chaperone)
- MANSC1 (MANSC domain containing 1)
- MYBL1 (MYB proto-oncogene like 1)
- BEX3 (brain expressed X-linked 3)
- SLC38A2 (solute carrier family 38 member 2)
- MUC5B (mucin 5B, oligomeric mucus/gel-forming)
- INPP4B (inositol polyphosphate-4-phosphatase type II B)
- DDX11 (DEAD/H-box helicase 11)
- MAGEA6 (MAGE family member A6)
- RARRES1 (retinoic acid receptor responder 1)
- KIF14 (kinesin family member 14)
- KRT18 (keratin 18)
- COL5A2 (collagen type V alpha 2 chain)
- GOLGA8A (golgin A8 family member A)
- FEN1 (flap structure-specific endonuclease 1)
- CENPU (centromere protein U)
- PCLAF (PCNA clamp associated factor)
- TOP2A (DNA topoisomerase II alpha)
- MEA1 (male-enhanced antigen 1)
- TPM1 (tropomyosin 1)
- PBK (PDZ binding kinase)
- FOCAD (focadhesin)
- HOXB7 (homeobox B7)
- OXTR (oxytocin receptor)
- TAF10 (TATA-box binding protein associated factor 10)
- CDC25B (cell division cycle 25B)
- MSRB1 (methionine sulfoxide reductase B1)
- COMMD4 (COMM domain containing 4)
- MRPL12 (mitochondrial ribosomal protein L12)
- CALR (calreticulin)
- COL5A1 (collagen type V alpha 1 chain)
- TFAP2B (transcription factor AP-2 beta)
- IGHM (immunoglobulin heavy constant mu)
- SFRP1 (secreted frizzled related protein 1)
- BRCA1 (BRCA1 DNA repair associated)
- MCM3 (minichromosome maintenance complex component 3)
- ESPL1 (extra spindle pole bodies like 1, separase)
- CEP15 (centrosomal protein 15)
- DCN (decorin)
- TPBG (trophoblast glycoprotein)
- RRM2 (ribonucleotide reductase regulatory subunit M2)
- CENPA (centromere protein A)
- ZWINT (ZW10 interacting kinetochore protein)
- SRSF7 (serine and arginine rich splicing factor 7)
- ID2 (inhibitor of DNA binding 2)
- BIRC5 (baculoviral IAP repeat containing 5)
- RHOBTB3 (Rho related BTB domain containing 3)
- CYB5R2 (cytochrome b5 reductase 2)
- LCN2 (lipocalin 2)
- SLC25A11 (solute carrier family 25 member 11)
- CDK4 (cyclin dependent kinase 4)
- HOXC6 (homeobox C6)
- PAPSS2 (3'-phosphoadenosine 5'-phosphosulfate synthase 2)
- DND1 (DND microRNA-mediated repression inhibitor 1)
- MYH10 (myosin heavy chain 10)
- TIMM8B (translocase of inner mitochondrial membrane 8 homolog B)
- IGFBP4 (insulin like growth factor binding protein 4)
- JCHAIN (joining chain of multimeric IgA and IgM)
- TSPAN8 (tetraspanin 8)
- HSPA2 (heat shock protein family A (Hsp70) member 2)
- AURKB (aurora kinase B)
- ALDH1A2 (aldehyde dehydrogenase 1 family member A2)
- GNE (glucosamine (UDP-N-acetyl)-2-epimerase/N-acetylmannosamine kinase)
- CLCA1 (chloride channel accessory 1)
- POP5 (POP5 ribonuclease P/MRP subunit)
- ORMDL2 (ORMDL sphingolipid biosynthesis regulator 2)
- WNT5A (Wnt family member 5A)
- INTS3 (integrator complex subunit 3)
- LXN (latexin)
- AMIGO2 (adhesion molecule with Ig like domain 2)
- ASPM (assembly factor for spindle microtubules)
- SLC2A10 (solute carrier family 2 member 10)
- DNAJC12 (DnaJ heat shock protein family (Hsp40) member C12)
- CKS2 (CDC28 protein kinase regulatory subunit 2)
- CCNA2 (cyclin A2)
- ASRGL1 (asparaginase and isoaspartyl peptidase 1)
- LUM (lumican)
- MAGEA3 (MAGE family member A3)
- RGS2 (regulator of G protein signaling 2)
- TPM2 (tropomyosin 2)
- ARFIP2 (ARF interacting protein 2)
- FANCI (FA complementation group I)
- COMMD3 (COMM domain containing 3)
- CDC20 (cell division cycle 20)
- CDKN2C (cyclin dependent kinase inhibitor 2C)
- H2AX (H2A.X variant histone)
- STAT1 (signal transducer and activator of transcription 1)
- GALE (UDP-galactose-4-epimerase)
- PXDN (peroxidasin)
- JADE2 (jade family PHD finger 2)
- IRS2 (insulin receptor substrate 2)
- POP4 (POP4 ribonuclease P/MRP subunit)
- ADAM10 (ADAM metallopeptidase domain 10)
- RNASEH2A (ribonuclease H2 subunit A)
- ALDH1A1 (aldehyde dehydrogenase 1 family member A1)
- CCND3 (cyclin D3)
- PRC1 (protein regulator of cytokinesis 1)
- RAD51C (RAD51 paralog C)
- TACC3 (transforming acidic coiled-coil containing protein 3)
- RPS27L (ribosomal protein S27 like)
- COL3A1 (collagen type III alpha 1 chain)
- CARHSP1 (calcium regulated heat stable protein 1)
- SMC4 (structural maintenance of chromosomes 4)
- NPY1R (neuropeptide Y receptor Y1)
- ID3 (inhibitor of DNA binding 3)
- CEP55 (centrosomal protein 55)
- EZH2 (enhancer of zeste 2 polycomb repressive complex 2 subunit)
- NNMT (nicotinamide N-methyltransferase)
- SLC37A4 (solute carrier family 37 member 4)
- USP6NL (USP6 N-terminal like)
- NR2F2 (nuclear receptor subfamily 2 group F member 2)
